# CPC016 HT29 6H-anisomycin-10.0

Organism: Homo sapiens
Source: Enrichr library LINCS L1000 Chem Pert
Set type: genes differentially expressed after treatment with a drug or compound
Resource: https://clue.io/

Up-regulated or higher (264):
AASS, ABCA5, ABCG4, ABRAXAS2, ACSBG1, ADAMTS7, ADCYAP1, ADGRL4, ADRA2A, ADRA2B, AK2, AKAP8L, AKR1B1, AMDHD2, ANGPTL2, ANKRA2, ANKRD10, AOC1, AOC4P, AP2S1, APC, APIP, APOE, APOO, AQP1,
AQP8, ARHGAP28, ARHGAP33, ARHGAP35, ARHGEF2, ARHGEF3, ARID5B, ART1, ASIC2, ASXL1, ATAD3A, ATP11A, ATP13A3, ATP1A1, ATP1B2, ATP2A3, ATP2B1, ATP2B3, ATP5F1C, ATP6V1C1, ATPAF2, AURKA, B9D2, BAG4, BAP1,
BCL7C, BCLAF1, BCR, BGN, BIRC5, BMP3, BRS3, BSPRY, BTK, C11orf71, C1orf116, C1QA, C1QB, C2orf42, C6orf47, C6orf62, CA12, CA14, CA4, CA7, CACNA1B, CACNA1D, CACNG4, CACNG5, CALM1,
CALU, CAPN10, CARMIL1, CAV1, CCDC59, CCL18, CCL19, CCL25, CCND2, CCR9, CCT6A, CD59, CDK13, CDKN1C, CENPF, CEP104, CFH, CGREF1, CHD7, CHD8, CHI3L1, CHST3, CLDN7, CNIH3, COL1A1,
COPZ2, COQ8A, COQ8B, CPS1, CRAT, CSNK2A1, CSTF2T, CTBP1, CWH43, CYLD, CYP4B1, DAG1, DCLRE1C, DCTD, DDX28, DGCR11, DKK3, DNAAF2, DPM2, DPYD, DPYSL3, DRD1, DSG2, DSN1, DUSP5,
DYRK2, DYSF, EDA, EDEM3, EGFR, EI24, EIF1AX, ELF5, ELN, EN1, EPHA7, EPOR, EPS8L1, ESRRA, EVI5, F11R, FAM149B1, FAM153A, FAM168B, FAM174C, FBL, FDFT1, FGF5, FOXC2, FOXF1,
FOXJ2, FRY, FSCN1, FUT3, FZD8, G0S2, GABRA4, GABRB3, GALNT2, GARRE1, GCAT, GCFC2, GGA2, GINS2, GK2, GLP2R, GLRX3, GP2, GP5, GPC1, GPR107, GRM5, GTF3C5, GULP1, GZMA,
H2BC4, HAX1, HBB, HCFC2, HDAC6, HDC, HEG1, HFE, HGD, HIC2, HIRA, HK1, HLA-C, HLA-DRA, HLF, HNF4G, HNRNPAB, HOMER2, HOXA1, HPRT1, ICOS, IGFBP1, IGFBP2, INKA2, ITGA4,
ITGB1, ITGB3BP, ITGB6, ITPR1, IVNS1ABP, JPT2, KCNK1, KIF5C, KLHL21, LAP3, LINC00597, MAGEB2, MAP3K7, MATR3, MFF, MPC2, MPIG6B, MYOZ2, NABP1, NFIB, NOS3, NRF1, ODR4, OGFOD3, OXSR1,
P4HA2, PCGF2, PCM1, PDIA6, PHKB, PKP3, PNP, PPIL2, PPP6C, PRKAG2, PRKAR1B, PRR7, PSMA2, PWP1, RAC2, RAD50, RASA1, REG1CP, RHOV, RNF167, RTCB, SH3BP5, SLC16A2, SORBS3, SPACA9,
SPAG7, SPEN, SSBP2, SYK, SZRD1, TAF1A, TCERG1, TCP10L3, TP53BP1, UBQLN2, UTP14A, VWA7, ZC3H7B, ZNF586

Down-regulated or lower (86):
- NSFL1C (NSFL1 cofactor)
- MAPRE3 (microtubule associated protein RP/EB family member 3)
- PSG3 (pregnancy specific beta-1-glycoprotein 3)
- MVB12B (multivesicular body subunit 12B)
- DSP (desmoplakin)
- TGM1 (transglutaminase 1)
- GNG11 (G protein subunit gamma 11)
- NAV2 (neuron navigator 2)
- GPD2 (glycerol-3-phosphate dehydrogenase 2)
- TOX4 (TOX high mobility group box family member 4)
- GTF3A (general transcription factor IIIA)
- ARL1 (ARF like GTPase 1)
- SGF29 (SAGA complex associated factor 29)
- HHLA1 (HHLA1 neighbor of OC90)
- QPCT (glutaminyl-peptide cyclotransferase)
- SMNDC1 (survival motor neuron domain containing 1)
- JMJD6 (jumonji domain containing 6, arginine demethylase and lysine hydroxylase)
- ANXA2P3 (annexin A2 pseudogene 3)
- RETREG2 (reticulophagy regulator family member 2)
- EZR (ezrin)
- PLXNC1 (plexin C1)
- ACOT7 (acyl-CoA thioesterase 7)
- ELK4 (ETS transcription factor ELK4)
- ALDOB (aldolase, fructose-bisphosphate B)
- ADRA1A (adrenoceptor alpha 1A)
- MDN1 (midasin AAA ATPase 1)
- FRMPD4 (FERM and PDZ domain containing 4)
- CRY2 (cryptochrome circadian regulator 2)
- DAXX (death domain associated protein)
- PAH (phenylalanine hydroxylase)
- HBQ1 (hemoglobin subunit theta 1)
- SPATA7 (spermatogenesis associated 7)
- DKC1 (dyskerin pseudouridine synthase 1)
- CRYBB1 (crystallin beta B1)
- PPIA (peptidylprolyl isomerase A)
- LOC1720
- EPOR (erythropoietin receptor)
- CETP (cholesteryl ester transfer protein)
- HNRNPL (heterogeneous nuclear ribonucleoprotein L)
- CRYZ (crystallin zeta)
- HUS1 (HUS1 checkpoint clamp component)
- NOC2L (NOC2 like nucleolar associated transcriptional repressor)
- STAT5B (signal transducer and activator of transcription 5B)
- CETN3 (centrin 3)
- ALDOA (aldolase, fructose-bisphosphate A)
- SPATA6 (spermatogenesis associated 6)
- AAGAB (alpha and gamma adaptin binding protein)
- ITSN1 (intersectin 1)
- HILPDA (hypoxia inducible lipid droplet associated)
- RFX5 (regulatory factor X5)
- RBM48 (RNA binding motif protein 48)
- IFFO1 (intermediate filament family orphan 1)
- GTF2IRD1 (GTF2I repeat domain containing 1)
- CDC14A (cell division cycle 14A)
- CHD3 (chromodomain helicase DNA binding protein 3)
- CRK (CRK proto-oncogene, adaptor protein)
- DNM2 (dynamin 2)
- AGGF1 (angiogenic factor with G-patch and FHA domains 1)
- CENPC (centromere protein C)
- SMIM2 (small integral membrane protein 2)
- CASP3 (caspase 3)
- APOA1 (apolipoprotein A1)
- CYP2E1 (cytochrome P450 family 2 subfamily E member 1)
- OGT (O-linked N-acetylglucosamine (GlcNAc) transferase)
- IL16 (interleukin 16)
- CLDN11 (claudin 11)
- AJAP1 (adherens junctions associated protein 1)
- ACTR5 (actin related protein 5)
- AKAP13 (A-kinase anchoring protein 13)
- CNOT4 (CCR4-NOT transcription complex subunit 4)
- NUMA1 (nuclear mitotic apparatus protein 1)
- EIF1 (eukaryotic translation initiation factor 1)
- TMEM94 (transmembrane protein 94)
- GPAA1 (glycosylphosphatidylinositol anchor attachment 1)
- BCL6 (BCL6 transcription repressor)
- ASGR1 (asialoglycoprotein receptor 1)
- NGRN (neugrin, neurite outgrowth associated)
- RPL39L (ribosomal protein L39 like)
- CRISP3 (cysteine rich secretory protein 3)
- BMAL1 (basic helix-loop-helix ARNT like 1)
- TGM2 (transglutaminase 2)
- GNPAT (glyceronephosphate O-acyltransferase)
- SYNRG (synergin gamma)
- KRT19P2 (keratin 19 pseudogene 2)
- RPAP1 (RNA polymerase II associated protein 1)
- PTPRK (protein tyrosine phosphatase receptor type K)
